Set: BF-95-KA82_0.01uM
Species: Homo sapiens
Database: Harmonizome dataset NIBR DRUG-seq U2OS MoA Box Gene Expression Profiles
Description: Dose=0.01uM, SOAT-1 inhibitor (Novartis)
Set type: drug perturbation
Association: gene-drug perturbation associations by differential expression of gene following drug perturbation
Measurement: gene expression by RNA-seq

Increased expression (1):
- RRM2 (ribonucleotide reductase regulatory subunit M2)
